SPIN2B
Homo sapiens, Harmonizome dataset CM4AI KOLF21J CRISPRi Gene Perturbation Atlas

spindlin family, member 2B.  (NCBI Entrez Gene Database, 474343)

Set type: gene perturbation
Association: gene-gene perturbation associations by differential expression of gene A following perturbation of gene B
Measurement: gene expression by RNA-seq

Increased expression (202):
P2RX2, FCN3, LGALS7B, SPMIP11, SLCO1C1, C1orf141, GYPB, MEIKIN, KCNN4, SIX2, RHAG, H3C13, ADAMTS9, EGFLAM, RASL11A, MPL, MYO1G, ETV3L, MUC20, ANKRD62, CLIP4, SDR16C5, IGSF6, GIMAP4, C11orf86,
KCNE4, LILRA4, SPRR1B, TDRD1, IRAG2, STRA8, CXCL2, BIRC3, PSCA, GAD2, NMUR2, BHMT2, MUC22, HBZ, LRRC61, NPIPA8, LGR5, GRK3, S100A3, DERPC, ATP8B4, PLGLB2, ACVRL1, TTLL8, SPAG8,
GBP3, PDILT, NRN1, MECP2, SLC22A16, PCDHA8, PTGDR2, DSG1, MEOX1, CNTN6, C1orf162, FRK, PRR18, MYOC, SLC12A3, EXOC3L4, S100P, SIX3, CSAG1, HLX, TUBGCP4, TLX2, UCP1, SKOR2, SIRPB2,
CD300LF, DUSP8, PKP1, FOXA1, BTC, RSPH6A, CD19, SMLR1, ARMC8, INHBB, AGTR1, OPN5, PDK4, EVPLL, DRD1, CGB2, GABRR1, MAB21L1, NPBWR1, AKNAD1, WFDC8, GLOD5, CXCR5, AQP6, TCEA3,
THSD8, GLYATL3, IRF2-DT, ZNF366, VWA3A, SMPX, KLK15, OASL, SMPD1, SERPINB5, GPR150, ERVV-1, FAIM2, CYP2D6, PSG9, PLCD4, PDCD1LG2, KCNV1, PRR35, FSHR, SPRED1, ASTL, KLK5, VAX2, KRTAP5-2,
EPX, TMEM86A, NAT16, CETP, SYTL4, AMDHD1, IL33, CATSPERZ, WDR97, RTL5, KIF12, PLPP4, TMEM52B, OR6J1, ARSH, POU3F3, CARD6, APOD, APOH, LRRC32, RPS21-DT, PRSS55, KRT15, NHERF4, TAF4,
ACSM4, CIMIP3, ACKR2, DBX2, ANKRD29, CHD4, PAQR3, SMKR1, CHRNA9, SGCG, LPAR2, RECQL4, IFI30, BUB1B-PAK6, FAM151B, HAP1, REEP2, ZDHHC17, MPZL1, MZB1, MAP2K3, CS, SPIN3, CLP1, TMEM123,
SNX3, ZNF571, CIITA, IFNAR1, MICU1, CCDC112, SLX9, IRS2, HNRNPUL2, BLCAP, TLCD2, ALDH1L1, CDKL2, SOX4, NARS1, PPP6R3, MAGED1, TMEM106A, PMEPA1, RAB11FIP5, TERT, SPRING1, TMCC3, DEPDC4, ST7,
ATP11B, BRD8

Decreased expression (94):
- ADAM11 (ADAM metallopeptidase domain 11)
- PDE1C (phosphodiesterase 1C)
- RUNDC3A (RUN domain containing 3A)
- LRRIQ1 (leucine rich repeats and IQ motif containing 1)
- EPDR1 (ependymin related 1)
- DEFB131B (defensin beta 131B)
- LRRC19 (leucine rich repeat containing 19)
- PRODH (proline dehydrogenase 1)
- POU5F2 (POU domain class 5, transcription factor 2)
- TCF24 (transcription factor 24)
- SPMIP5 (sperm microtubule inner protein 5)
- SURF1 (SURF1 cytochrome c oxidase assembly factor)
- R3HDML (R3H domain containing like)
- FAM186A (family with sequence similarity 186 member A)
- ANGPTL7 (angiopoietin like 7)
- CLDN5 (claudin 5)
- LOC390937
- PLEKHG4 (pleckstrin homology and RhoGEF domain containing G4)
- OR10A2 (olfactory receptor family 10 subfamily A member 2)
- GJB5 (gap junction protein beta 5)
- MANSC4 (MANSC domain containing 4)
- PCDHB4 (protocadherin beta 4)
- NPAP1 (nuclear pore associated protein 1)
- NFE2L2 (NFE2 like bZIP transcription factor 2)
- BAAT (bile acid-CoA:amino acid N-acyltransferase)
- LCN12 (lipocalin 12)
- NT5M (5',3'-nucleotidase, mitochondrial)
- CNTFR (ciliary neurotrophic factor receptor)
- CFAP52 (cilia and flagella associated protein 52)
- CD248 (CD248 molecule)
- GP1BB (glycoprotein Ib platelet subunit beta)
- FAM86B2 (family with sequence similarity 86 member B2)
- KLK4 (kallikrein related peptidase 4)
- GADD45B (growth arrest and DNA damage inducible beta)
- ARL13A (ARF like GTPase 13A)
- H4C12 (H4 clustered histone 12)
- FBN1 (fibrillin 1)
- SLC38A8 (solute carrier family 38 member 8)
- OPTC (opticin)
- LOC122539214 (Zinc finger protein LOC122539214)
- PHF24 (PHD finger protein 24)
- FAM228A (family with sequence similarity 228 member A)
- MST1 (macrophage stimulating 1)
- PDGFRB (platelet derived growth factor receptor beta)
- ASB2 (ankyrin repeat and SOCS box containing 2)
- TMEM132D (transmembrane protein 132D)
- MAP3K12 (mitogen-activated protein kinase kinase kinase 12)
- TMEM40 (transmembrane protein 40)
- SV2C (synaptic vesicle glycoprotein 2C)
- DNAAF1 (dynein axonemal assembly factor 1)
- H1-1 (H1.1 linker histone, cluster member)
- ANKRD42-DT (ANKRD42 divergent transcript)
- COMMD7 (COMM domain containing 7)
- DNAJC6 (DnaJ heat shock protein family (Hsp40) member C6)
- RLF (RLF zinc finger)
- C11orf52 (chromosome 11 open reading frame 52)
- LYG2 (lysozyme g2)
- OSTF1 (osteoclast stimulating factor 1)
- CD101 (CD101 molecule)
- HSPA9 (heat shock protein family A (Hsp70) member 9)
- ASGR1 (asialoglycoprotein receptor 1)
- PEBP1 (phosphatidylethanolamine binding protein 1)
- PRKCZ (protein kinase C zeta)
- EEF1AKMT3 (EEF1A lysine methyltransferase 3)
- GOLGA6L9 (golgin A6 family like 9)
- MATK (megakaryocyte-associated tyrosine kinase)
- CYLD (CYLD lysine 63 deubiquitinase)
- SESTD1 (SEC14 and spectrin domain containing 1)
- BRINP3 (BMP/retinoic acid inducible neural specific 3)
- EXOC3L2 (exocyst complex component 3 like 2)
- MROH9 (maestro heat like repeat family member 9)
- ATP1A2 (ATPase Na+/K+ transporting subunit alpha 2)
- FARS2 (phenylalanyl-tRNA synthetase 2, mitochondrial)
- RPAP2 (RNA polymerase II associated protein 2)
- EEF1G (eukaryotic translation elongation factor 1 gamma)
- HDAC6 (histone deacetylase 6)
- VSTM2B (V-set and transmembrane domain containing 2B)
- TMEM50A (transmembrane protein 50A)
- CRYZ (crystallin zeta)
- MAMSTR (MEF2 activating motif and SAP domain containing transcriptional regulator)
- SARAF (store-operated calcium entry associated regulatory factor)
- ZNF852 (zinc finger protein 852)
- MKS1 (MKS transition zone complex subunit 1)
- PCDH20 (protocadherin 20)
- SMIM24 (small integral membrane protein 24)
- DNAJB7 (DnaJ heat shock protein family (Hsp40) member B7)
- PLN (phospholamban)
- LTBP3 (latent transforming growth factor beta binding protein 3)
- DPY19L4 (dpy-19 like 4)
- CEP104 (centrosomal protein 104)
- MAPK8IP3 (mitogen-activated protein kinase 8 interacting protein 3)
- S100PBP (S100P binding protein)
- NET1 (neuroepithelial cell transforming 1)
- TMEM120B (transmembrane protein 120B)
